Set: CPC015 MCF7 6H-bithionate sodium-10.0
Species: Homo sapiens
Database: Enrichr library LINCS L1000 Chem Pert
Set type: genes differentially expressed after treatment with a drug or compound
Resource: https://clue.io/

Up-regulated or higher (9):
- AGXT (alanine--glyoxylate aminotransferase)
- GULP1 (GULP PTB domain containing engulfment adaptor 1)
- SPAG7 (sperm associated antigen 7)
- FZD2 (frizzled class receptor 2)
- ADCY2 (adenylate cyclase 2)
- ZRSR2 (zinc finger CCCH-type, RNA binding motif and serine/arginine rich 2)
- CPNE6 (copine 6)
- CYSLTR2 (cysteinyl leukotriene receptor 2)
- CSHL1 (chorionic somatomammotropin hormone like 1)

Down-regulated or lower (7):
- KRT31 (keratin 31)
- ATOX1 (antioxidant 1 copper chaperone)
- HUS1 (HUS1 checkpoint clamp component)
- HCG4B (HLA complex group 4B)
- ITCH (itchy E3 ubiquitin protein ligase)
- TIMM9 (translocase of inner mitochondrial membrane 9)
- ATP8B2 (ATPase phospholipid transporting 8B2)
